Procainamide (hydrochloride)_SNU-423
Homo sapiens, Harmonizome dataset Tahoe Therapeutics Tahoe 100M Perturbation Atlas

Procainamide (hydrochloride) perturbation in SNU-423 cell line (Tahoe Therapeutics)

Set type: drug perturbation
Association: gene-drug perturbation associations by differential expression of gene following drug perturbation
Measurement: gene expression by RNA-seq

Increased expression (100):
- SPARC (secreted protein acidic and cysteine rich)
- NAMPT (nicotinamide phosphoribosyltransferase)
- UGCG (UDP-glucose ceramide glucosyltransferase)
- HSP90AB1 (heat shock protein 90 alpha family class B member 1)
- PABPC1 (poly(A) binding protein cytoplasmic 1)
- MSN (moesin)
- ZNF292 (zinc finger protein 292)
- TOP2A (DNA topoisomerase II alpha)
- ITGB1 (integrin subunit beta 1)
- RTN4 (reticulon 4)
- UBA6 (ubiquitin like modifier activating enzyme 6)
- RPS6 (ribosomal protein S6)
- GOLGA4 (golgin A4)
- HIF1A (hypoxia inducible factor 1 subunit alpha)
- CCNL1 (cyclin L1)
- TSC22D2 (TSC22 domain family member 2)
- NPM1 (nucleophosmin 1)
- MKI67 (marker of proliferation Ki-67)
- POTEF (POTE ankyrin domain family member F)
- PCBP2 (poly(rC) binding protein 2)
- NUCKS1 (nuclear casein kinase and cyclin dependent kinase substrate 1)
- ELL2 (elongation factor for RNA polymerase II 2)
- CENPF (centromere protein F)
- ATP13A3 (ATPase 13A3)
- RNF145 (ring finger protein 145)
- RBM39 (RNA binding motif protein 39)
- DSTN (destrin, actin depolymerizing factor)
- PNISR (PNN interacting serine and arginine rich protein)
- ARRDC3 (arrestin domain containing 3)
- ANLN (anillin, actin binding protein)
- HSP90AA1 (heat shock protein 90 alpha family class A member 1)
- CKAP5 (cytoskeleton associated protein 5)
- FHIP1A (FHF complex subunit HOOK interacting protein 1A)
- BCLAF1 (BCL2 associated transcription factor 1)
- DCBLD2 (discoidin, CUB and LCCL domain containing 2)
- RPS12 (ribosomal protein S12)
- OGA (O-GlcNAcase)
- CRY1 (cryptochrome circadian regulator 1)
- MATR3 (matrin 3)
- MXI1 (MAX interactor 1, dimerization protein)
- PTMA (prothymosin alpha)
- TXNIP (thioredoxin interacting protein)
- PRRC2C (proline rich coiled-coil 2C)
- PTBP3 (polypyrimidine tract binding protein 3)
- TXNRD1 (thioredoxin reductase 1)
- FOSL1 (FOS like 1, AP-1 transcription factor subunit)
- SETD5 (SET domain containing 5)
- XPO1 (exportin 1)
- SERPINE1 (serpin family E member 1)
- YBX1 (Y-box binding protein 1)
- HNRNPA1 (heterogeneous nuclear ribonucleoprotein A1)
- CTNNB1 (catenin beta 1)
- WDR43 (WD repeat domain 43)
- PTBP2 (polypyrimidine tract binding protein 2)
- ANXA5 (annexin A5)
- SYAP1 (synapse associated protein 1)
- HNRNPU (heterogeneous nuclear ribonucleoprotein U)
- EGLN1 (egl-9 family hypoxia inducible factor 1)
- RPS2 (ribosomal protein S2)
- RLF (RLF zinc finger)
- B2M (beta-2-microglobulin)
- TNIP1 (TNFAIP3 interacting protein 1)
- QKI (QKI, KH domain containing RNA binding)
- SBF2 (SET binding factor 2)
- TFG (trafficking from ER to golgi regulator)
- RB1CC1 (RB1 inducible coiled-coil 1)
- POLR2A (RNA polymerase II subunit A)
- TMEM41B (transmembrane protein 41B)
- SRGN (serglycin)
- ADAM17 (ADAM metallopeptidase domain 17)
- NUP153 (nucleoporin 153)
- MAP3K2 (mitogen-activated protein kinase kinase kinase 2)
- HELZ (helicase with zinc finger)
- LUC7L3 (LUC7 like 3 pre-mRNA splicing factor)
- MIS18BP1 (MIS18 binding protein 1)
- TBK1 (TANK binding kinase 1)
- TPX2 (TPX2 microtubule nucleation factor)
- DIAPH3 (diaphanous related formin 3)
- EZR (ezrin)
- FXR1 (FMR1 autosomal homolog 1)
- KMT2E (lysine methyltransferase 2E (inactive))
- SET (SET nuclear proto-oncogene)
- STAT1 (signal transducer and activator of transcription 1)
- GPRC5A (G protein-coupled receptor class C group 5 member A)
- RPL21 (ribosomal protein L21)
- KLF6 (KLF transcription factor 6)
- RPLP2 (ribosomal protein lateral stalk subunit P2)
- LCORL (ligand dependent nuclear receptor corepressor like)
- ARF4 (ARF GTPase 4)
- UVRAG (UV radiation resistance associated)
- DHX15 (DEAH-box helicase 15)
- HSPD1 (heat shock protein family D (Hsp60) member 1)
- SPAG9 (sperm associated antigen 9)
- KIF4A (kinesin family member 4A)
- HBS1L (HBS1 like translational GTPase)
- RPL23 (ribosomal protein L23)
- RASA2 (RAS p21 protein activator 2)
- RBM25 (RNA binding motif protein 25)
- WTAP (WT1 associated protein)
- EPS8 (EGFR pathway substrate 8, signaling adaptor)

Decreased expression (100):
SOD2, GLIS3, IQCJ-SCHIP1, HMGA2, KCNMA1, AGAP1, COL6A3, CDH13, MAGI2, GBE1, HSPA5, IGFBP3, VIM, AKAP12, GRIN2A, PDE10A, IMMP2L, HDAC9, PAPPA, INTS6, ZSWIM6, TRIO, DST, CD44, KYNU,
VCL, CANX, HSP90B1, FRMD4A, TANC2, DIAPH2, IER3, AFF3, TNS3, HLA-B, BICC1, AHNAK, EGFR, SDK1, COL5A1, FRMPD4, ZMYND8, TMEM132D, LDHA, ATXN1, TPT1, RAI14, MACF1, ABCA1, NHS,
FNIP1, HLA-E, HLA-A, RBMS3, RNF213, ZBTB38, FBXL7, HERC4, GAPDH, SQSTM1, ASPH, VCAN, EXT1, NAV1, FAM20C, LOX, ADAM12, EFNA5, SOX5, ZBTB20, EPAS1, NABP1, SIPA1L1, TMSB4X, SLC38A2,
HIVEP2, RND3, ZCCHC7, BACE2, NDRG1, SAMD3, ABI3BP, SMYD3, PTPRK, PCBP3, RAD51B, PLIN2, IFI16, ZHX2, GOLGB1, GNB1, LAMC1, PHF3, THBS2, INHBA, COL4A2, CTSB, ATRX, ARHGAP22, TBC1D22A
